Gene set: Vatalanib
Species: Homo sapiens
Database: Enrichr library Proteomics Drug Atlas 2023
Set type: proteins whose abundance changes after treatment with a compound
Resource: https://www.nature.com/articles/s41587-022-01539-0

Up-regulated or higher (148):
ACOT8, ACOX1, AHR, ALG10B, ANKLE1, ANKRD26, APLP1, ATXN7L3, B4GALT7, BFAR, CACNA1E, CAPN6, CASKIN1, CEP89, CHMP4A, CHURC1, CLDN7, CLUH, COA5, COMMD2, COX7A2, COX7A2L, CPEB3, CYLD, DCHS1,
DEDD, DENND5A, DET1, DIPK1B, DKK1, DNAH1, DNLZ, DOCK11, DSTYK, E2F8, ENO1, ENTPD2, ENTR1, EPHA4, FAM110C, FASTK, FITM2, FMNL3, FN1, FSIP2, FUNDC1, GALNT13, GLIPR2, GPATCH3, GXYLT1,
GYG1, HID1, HIPK1, HPD, HSPA8, IGFN1, IL10RB, ING5, INO80B, JAG1, KLHL25, KMT2B, LANCL3, LMBR1, LONP2, LRP6, LRRC46, LYSMD1, MAP3K7, MCEE, MCRIP1, MED22, MGLL, MINDY4, MR1,
MRPL43, MT1E, MT1X, MT2A, NAAA, NABP2, NDUFB8, NF1, NME4, NMU, NRP1, NUCB2, ODF2L, PAQR4, PIM3, PIP4P2, PJA2, PLAU, PLAUR, PMS1, POLR3K, PPIC, PRKRIP1, PTPRB, PUS10,
RESF1, RNASEH1, RNF166, RPL3L, RUFY3, RWDD2A, SAMD4B, SEC24D, SEC61A1, SELENOI, SEMA4B, SGSH, SLC25A30, SLC35C1, SLC49A4, SLC67A1, SMPD1, SPINT2, SSR3, SSR4, TANC2, TGFB1, TGIF1, THAP9, TMEM181,
TMPO, TNFRSF10D, TNFRSF12A, TNFRSF6B, TNS2, TRAK2, TRIM11, TTN, TYSND1, UBE2W, VAMP8, WDR62, YBX3, ZC3H14, ZDHHC13, ZHX3, ZMYND19, ZNF136, ZNF282, ZNF552, ZNF655, ZRANB1, ZSCAN25

Down-regulated or lower (147):
- ABCC9 (ATP binding cassette subfamily C member 9)
- ABHD14A (abhydrolase domain containing 14A)
- ABHD2 (abhydrolase domain containing 2, acylglycerol lipase)
- ABTB2 (ankyrin repeat and BTB domain containing 2)
- ADGRF1 (adhesion G protein-coupled receptor F1)
- AGPAT5 (1-acylglycerol-3-phosphate O-acyltransferase 5)
- ALPK1 (alpha kinase 1)
- ANKRD52 (ankyrin repeat domain 52)
- ARHGEF35 (Rho guanine nucleotide exchange factor 35)
- ARHGEF40 (Rho guanine nucleotide exchange factor 40)
- ASAP3 (ArfGAP with SH3 domain, ankyrin repeat and PH domain 3)
- ATF3 (activating transcription factor 3)
- BCAM (basal cell adhesion molecule (Lutheran blood group))
- BICRAL (BICRA like chromatin remodeling complex associated protein)
- BMPR1B (bone morphogenetic protein receptor type 1B)
- C7 (complement C7)
- CACNA2D2 (calcium voltage-gated channel auxiliary subunit alpha2delta 2)
- CAPRIN2 (caprin family member 2)
- CD59 (CD59 molecule (CD59 blood group))
- CDC42SE2 (CDC42 small effector 2)
- CELSR1 (cadherin EGF LAG seven-pass G-type receptor 1)
- CENPL (centromere protein L)
- CHAC1 (ChaC glutathione specific gamma-glutamylcyclotransferase 1)
- CHRD (chordin)
- CILP2 (cartilage intermediate layer protein 2)
- CKM (creatine kinase, M-type)
- CLGN (calmegin)
- CNNM1 (cyclin and CBS domain divalent metal cation transport mediator 1)
- CRY1 (cryptochrome circadian regulator 1)
- CTDSP1 (CTD small phosphatase 1)
- CYB5D2 (cytochrome b5 domain containing 2)
- DCLK2 (doublecortin like kinase 2)
- DGAT1 (diacylglycerol O-acyltransferase 1)
- DHCR24 (24-dehydrocholesterol reductase)
- DNAJC1 (DnaJ heat shock protein family (Hsp40) member C1)
- DOLK (dolichol kinase)
- DST (dystonin)
- EGFL7 (EGF like domain multiple 7)
- ELF1 (E74 like ETS transcription factor 1)
- ELK4 (ETS transcription factor ELK4)
- EMB (embigin)
- EPM2AIP1 (EPM2A interacting protein 1)
- ERICH5 (glutamate rich 5)
- ERVMER34-1 (endogenous retrovirus group MER34 member 1, envelope)
- FADS3 (fatty acid desaturase 3)
- FAM219A (family with sequence similarity 219 member A)
- FBXL4 (F-box and leucine rich repeat protein 4)
- FBXW8 (F-box and WD repeat domain containing 8)
- FGFBP1 (fibroblast growth factor binding protein 1)
- FJX1 (four-jointed box kinase 1)
- FKBP10 (FKBP prolyl isomerase 10)
- FOXM1 (forkhead box M1)
- FRS2 (fibroblast growth factor receptor substrate 2)
- FSTL1 (follistatin like 1)
- FTL (ferritin light chain)
- GATA6 (GATA binding protein 6)
- GCC1 (GRIP and coiled-coil domain containing 1)
- GK (glycerol kinase)
- GNPTG (N-acetylglucosamine-1-phosphate transferase subunit gamma)
- GPR180 (G protein-coupled receptor 180)
- HAPLN3 (hyaluronan and proteoglycan link protein 3)
- HMGCR (3-hydroxy-3-methylglutaryl-CoA reductase)
- HOXA7 (homeobox A7)
- HS6ST1 (heparan sulfate 6-O-sulfotransferase 1)
- IFI30 (IFI30 lysosomal thiol reductase)
- IRF9 (interferon regulatory factor 9)
- IRX4 (iroquois homeobox 4)
- ITGAV (integrin subunit alpha V)
- ITGB5 (integrin subunit beta 5)
- KBTBD6 (kelch repeat and BTB domain containing 6)
- KLHL23 (kelch like family member 23)
- KSR2 (kinase suppressor of ras 2)
- LAMB2 (laminin subunit beta 2)
- LINGO1 (leucine rich repeat and Ig domain containing 1)
- LMBRD1 (LMBR1 domain containing 1)
- LMF1 (lipase maturation factor 1)
- LMF2 (lipase maturation factor 2)
- LOXL2 (lysyl oxidase like 2)
- MEGF8 (multiple EGF like domains 8)
- MOSPD3 (motile sperm domain containing 3)
- MREG (melanoregulin)
- NAA38 (N-alpha-acetyltransferase 38, NatC auxiliary subunit)
- NAT9 (N-acetyltransferase 9)
- NECTIN2 (nectin cell adhesion molecule 2)
- NEIL3 (nei like DNA glycosylase 3)
- NME3 (NME/NM23 nucleoside diphosphate kinase 3)
- NPTXR (neuronal pentraxin receptor)
- NR4A1 (nuclear receptor subfamily 4 group A member 1)
- OAF (out at first homolog)
- OASL (2'-5'-oligoadenylate synthetase like)
- OTC (ornithine transcarbamylase)
- OTX1 (orthodenticle homeobox 1)
- P2RX4 (purinergic receptor P2X 4)
- P4HA2 (prolyl 4-hydroxylase subunit alpha 2)
- PABPN1 (poly(A) binding protein nuclear 1)
- PIP (prolactin induced protein)
- PITPNM2 (phosphatidylinositol transfer protein membrane associated 2)
- PKHD1 (PKHD1 ciliary IPT domain containing fibrocystin/polyductin)
- PLEKHG6 (pleckstrin homology and RhoGEF domain containing G6)
- PLIN2 (perilipin 2)
- PLOD2 (procollagen-lysine,2-oxoglutarate 5-dioxygenase 2)
- PRKD3 (protein kinase D3)
- PRR3 (proline rich 3)
- PRUNE2 (prune homolog 2 with BCH domain)
- PSMB10 (proteasome 20S subunit beta 10)
- PTPRU (protein tyrosine phosphatase receptor type U)
- PTTG1IP (PTTG1 interacting protein)
- PWWP3A (PWWP domain containing 3A, DNA repair factor)
- RBX1 (ring-box 1)
- RFX2 (regulatory factor X2)
- RNF6 (ring finger protein 6)
- SAMTOR (S-adenosylmethionine sensor upstream of mTORC1)
- SCD (stearoyl-CoA desaturase)
- SERINC5 (serine incorporator 5)
- SGSM3 (small G protein signaling modulator 3)
- SLC1A4 (solute carrier family 1 member 4)
- SLC30A9 (solute carrier family 30 member 9)
- SLC4A3 (solute carrier family 4 member 3)
- SLC6A17 (solute carrier family 6 member 17)
- SLC9D1 (solute carrier family 9 member D1)
- SMAD3 (SMAD family member 3)
- SOX13 (SRY-box transcription factor 13)
- SPIN4 (spindlin family member 4)
- SPIRE2 (spire type actin nucleation factor 2)
- SQLE (squalene epoxidase)
- SREBF2 (sterol regulatory element binding transcription factor 2)
- SYDE1 (synapse defective Rho GTPase activating protein 1)
- SYNE1 (spectrin repeat containing nuclear envelope protein 1)
- TCOF1 (treacle ribosome biogenesis factor 1)
- TFAP2E (transcription factor AP-2 epsilon)
- TMEM120B (transmembrane protein 120B)
- TMEM98 (transmembrane protein 98)
- TPM1 (tropomyosin 1)
- TPST2 (tyrosylprotein sulfotransferase 2)
- TSPAN15 (tetraspanin 15)
- VWA5B2 (von Willebrand factor A domain containing 5B2)
- YAF2 (YY1 associated factor 2)
- ZBTB12 (zinc finger and BTB domain containing 12)
- ZDHHC23 (zDHHC palmitoyltransferase 23)
- ZMAT5 (zinc finger matrin-type 5)
- ZNF12 (zinc finger protein 12)
- ZNF2 (zinc finger protein 2)
- ZNF417 (zinc finger protein 417)
- ZNF503 (zinc finger protein 503)
- ZNF557 (zinc finger protein 557)
- ZNF580 (zinc finger protein 580)
- ZNF672 (zinc finger protein 672)
